Organism: Mus musculus (genes given as human orthologs)
Source: Harmonizome dataset RummaGEO Gene Perturbation Signatures
Set type: gene perturbation
Association: gene-gene perturbation associations by differential expression of genes across RNA-seq samples from NCBI GEO
Measurement: gene expression by RNA-seq

Increased expression (1109):
A4GALT, AAAS, AACS, AARS1, ABCB10, ABHD17C, ABHD2, ABL1, ABLIM1, ACADM, ACADS, ACD, ACLY, ACO2, ACOT9, ACP3, ACP5, ACSF2, ACSL1, ACSL3, ACSS2, ACVR1, ACVR1B, ACYP1, ADAM10,
ADAM15, ADAM9, ADD1, ADD3, ADGRE5, ADGRG1, AFF1, AFMID, AGFG2, AGK, AGO2, AGPAT5, AIFM2, AIM2, AKAP7, AKR1A1, ALDH1L1, ALG12, ALPK3, ALPL, AMT, ANAPC10, ANKH, ANKRD24, ANKRD35,
ANKRD44, ANLN, ANP32A, ANXA4, AP1M1, AP2M1, AP3M2, APCDD1, APELA, APOBEC1, APOBEC2, APOBR, APOC1, APOE, AQP3, ARC, ARFGAP3, ARFGEF1, ARFGEF2, ARHGAP1, ARHGAP17, ARHGAP26, ARHGAP42, ARHGEF10L, ARHGEF18,
ARHGEF19, ARIH2, ARL15, ARL2BP, ARLN, ARPC1B, ARRDC2, ARRDC5, ARVCF, ASAH1, ASAP1, ASB8, ASH2L, ASNS, ATAD2B, ATF4, ATF7, ATG4C, ATG4D, ATMIN, ATP1B1, ATP1B3, ATP2A3, ATP2B2, ATP6AP1,
ATP6AP2, ATP6V0C, ATP6V0E2, ATP6V1A, ATP6V1B2, ATP8B2, ATP9A, ATRAID, ATXN7, AUP1, AURKC, B3GAT3, B4GALT4, B4GALT5, BABAM1, BAG1, BAG3, BAHD1, BAK1, BAZ2A, BAZ2B, BCAT1, BCL2L14, BDH1, BHMT2,
BIN2, BLVRB, BMI1, BOC, BRD1, BRD7, BTD, BTN2A2, BTRC, C12orf43, C16orf54, C1orf115, C1RL, C3orf70, C8orf34, CA13, CA5A, CA8, CADM4, CALD1, CALU, CAMK1, CAMK1D, CAPN1, CAPNS1,
CASK, CASP7, CASP9, CAST, CBFB, CBX4, CBY1, CC2D1A, CCBE1, CCDC107, CCDC160, CCDC88A, CCKBR, CD302, CD37, CD55, CD63, CD79B, CD9, CD99L2, CDCA3, CDHR1, CDIPT, CDK2, CDKN1A,
CDKN2C, CDO1, CDX1, CELSR1, CEMIP, CENPM, CENPT, CENPU, CEP112, CEP55, CERS2, CERS4, CFAP36, CFAP92, CGGBP1, CHMP4C, CHN1, CHRNA4, CIB1, CIC, CKB, CKMT1B, CLDND1, CLIC1, CLIC4,
CLIP2, CLN8, CLOCK, CLYBL, CMTM6, CMTM7, CNDP2, CNGA4, CNN3, CNOT1, CNOT6L, CNPY3, COASY, COBL, COG4, COLGALT1, COMMD10, COMMD3, COQ10A, COQ8B, CORO1B, CPD, CPT1A, CREB3L2, CRELD1,
CROT, CRTAP, CRYZ, CS, CSF3R, CSNK1E, CSRNP2, CSRP1, CSTB, CTDSP2, CTH, CTSA, CTSB, CTSC, CWH43, CYB561A3, CYB5B, CYB5R3, CYC1, CYFIP1, CYP4F22, CYP51A1, CYRIB, CYSTM1, DAAM1,
DACT2, DAZAP2, DCAF15, DCAF5, DCTN6, DDR2, DEF6, DEF8, DEGS1, DENND10, DENND1A, DENND2B, DENND2C, DEPTOR, DERL1, DHCR7, DHRS3, DHX32, DIS3L2, DIXDC1, DKKL1, DLG5, DLGAP1, DLGAP3, DNAAF9,
DNAH10, DNAH8, DNAJB13, DNAJC4, DNAL4, DNM2, DNPEP, DOP1B, DPP4, DRAM2, DSG2, DST, DYNC1LI1, DYNC1LI2, DYRK4, EBP, ECHDC2, EEIG1, EFEMP2, EFHD2, EFR3A, EIF2AK4, EIF2S2, EIF4EBP1, ELF3,
ELF4, ELMOD2, ELOVL6, ELOVL7, EMC10, ENG, ENKD1, ENTREP2, EOGT, EOMES, EPB41L1, EPB41L4B, EPHB3, EPHB4, EPN2, ERBB3, ERBIN, ERG28, ERICH1, ERLIN1, ERLIN2, ERP44, ESRRB, EXOC6B, EXT2,
FADS1, FADS2, FAM161A, FAM178B, FAM216A, FAM234B, FAM3A, FAM53B, FAM76A, FAM81A, FAM8A1, FANCA, FANCI, FBLN5, FBP1, FBRSL1, FBXL2, FBXL4, FBXO25, FBXW9, FCGRT, FCHO2, FCSK, FDFT1, FDPS,
FETUB, FFAR2, FGF11, FGF4, FGFR1, FIG4, FKBP8, FLII, FLOT2, FLVCR2, FMN1, FN1, FNDC3B, FOXO3, FOXO6, FRMD4A, FRMD6, FRYL, FSTL1, FURIN, FUT8, FYRD1, GABARAPL2, GABBR1, GADD45B,
GALNT1, GALNT2, GALNT6, GALNT7, GALT, GANAB, GBA1, GBGT1, GCA, GCAT, GCM2, GCNT2, GDI1, GET3, GGA1, GGNBP2, GGTA1, GIPC1, GJB3, GKAP1, GLB1, GLG1, GLIS3, GLTP, GNA13,
GNA15, GNAI2, GNAL, GNB2, GNG10, GOLGA7, GPNMB, GPR107, GPR160, GPT2, GPX1, GPX7, GRID1, GRIN1, GRINA, GRK3, GRN, GRSF1, GRTP1, GSC, GSDMD, GSK3B, GSR, GSS, GYS1,
H6PD, HADH, HAGH, HAP1, HAUS8, HCFC2, HDAC7, HEBP1, HEG1, HERPUD1, HES1, HEXA, HEXB, HHEX, HIVEP2, HK1, HMG20B, HMGCR, HMGCS1, HOOK3, HORMAD2, HOXA1, HOXA3, HOXA5, HOXA7,
HOXB9, HOXC10, HOXC13, HOXC4, HOXD4, HOXD8, HPF1, HS1BP3, HS6ST1, HSBP1, HSDL1, HSP90AA1, HSPB8, IDH1, IER2, IER5L, IFFO1, IFI35, IFNLR1, IGDCC3, IGSF8, IL17RC, IL2RG, ILDR1, IMPA2,
INPP5D, INPP5K, IQGAP1, IQGAP3, IRAK1, IRAK4, IRF2BPL, IRF5, IRF9, IRX2, ISM2, IST1, ITFG1, ITGA5, ITGAV, ITGB3, ITGB4, ITM2B, ITPK1, ITPKA, JAK1, JAK2, JAK3, JAKMIP1, JAM2,
JAM3, JDP2, KANK1, KAT6B, KCNH3, KCNJ12, KCTD6, KDELR1, KHNYN, KIAA0930, KIAA2013, KIF13B, KIT, KLF2, KLF3, KLHDC7A, KLHL2, KMT2E, KMT5C, KXD1, LACTB2, LAMC1, LAMP1, LAMP2, LAPTM5,
LARGE1, LASP1, LDLR, LEPROT, LETMD1, LGMN, LHFPL2, LHPP, LHX2, LIMA1, LMAN1, LMAN2L, LNPK, LOC124904660, LONRF1, LONRF3, LPCAT3, LPL, LRCH1, LRIG1, LRPAP1, LRRC75A, LTK, LXN, LY75,
LYN, M1AP, MACF1, MACROH2A1, MACROH2A2, MAD2L2, MAGI3, MALL, MAN2A1, MAN2A2, MAN2B1, MAP1LC3B, MAP2K7, MAP4, MAP4K1, MARCHF2, MAST2, MAST3, MAVS, MBD2, MBTPS1, MCF2, MCRS1, MCUR1, MDFIC,
ME1, MED12L, MED26, MEIS2, MESD, MFGE8, MFN1, MFSD12, MGAT5, MGRN1, MIF4GD, MINDY1, MIP, MKLN1, MKNK1, MKS1, MLEC, MLLT10, MLST8, MME, MMP17, MMRN2, MNMIP1, MOK, MPC1,
MPHOSPH6, MPV17L, MPV17L2, MPZL1, MPZL2, MREG, MSMO1, MTARC2, MTBP, MTM1, MTMR11, MTMR12, MTMR7, MTSS2, MTUS1, MVD, MVK, MVP, MYADM, MYH13, MYH7B, MYO10, MYO18B, MYO1A, MYO1B,
MYO1E, MYO6, MYO9B, MYOF, MYORG, N4BP1, NAAA, NADSYN1, NAE1, NAGA, NANOG, NAV1, NAXE, NCAM1, NCAPH2, NCF2, NCK2, NCOA2, NCOA6, NDRG1, NDUFS8, NEIL3, NEK3, NEK6, NEMP1,
NEO1, NFATC2IP, NFE2, NFE2L1, NFE2L2, NFIB, NFIC, NHSL3, NID1, NIPAL3, NMRK1, NNMT, NODAL, NOL3, NOL4L, NPC2, NPNT, NQO1, NQO2, NR2C2AP, NR4A1, NRBP1, NRM, NSDHL, NSMCE2,
NT5C3B, NT5DC3, NUPR1, NYNRIN, OAT, OCRL, OPLAH, OS9, OSBPL7, OSBPL9, OSM, OSTF1, OSTM1, P3H1, PACSIN2, PADI2, PADI4, PAIP1, PAK4, PAPSS1, PARM1, PATL1, PAWR, PAX9, PBXIP1,
PCBP2, PCDH19, PCDHGC3, PCED1B, PCK2, PCM1, PCSK1, PCSK6, PDE8A, PDIA5, PECAM1, PELI2, PFKM, PGM1, PGPEP1, PHACTR2, PHAF1, PHKA2, PHLPP2, PHOSPHO1, PHYH, PIAS2, PIAS3, PIERCE1, PIGS,
PIK3R1, PIP4K2A, PIP4K2C, PIP5K1B, PKMYT1, PKN1, PLA1A, PLA2G15, PLAGL1, PLCE1, PLD3, PLEKHA2, PLEKHA6, PLEKHB2, PLEKHF1, PLEKHG1, PLEKHG3, PLEKHH1, PLEKHM2, PLIN2, PLIN3, PLOD1, PLP2, PLPP3, PLPP5,
PLXNB2, PMVK, PNPLA3, POGLUT3, POLD2, POLR2A, POLR2C, POMGNT1, POMK, PPIC, PPP1CA, PPP1R3B, PPP2R2C, PRAF2, PRDM14, PREP, PRICKLE2, PRICKLE3, PRIMPOL, PRKAA2, PRKAG1, PRMT7, PRPSAP2, PRR13, PRRC2B,
PSAP, PTBP3, PTER, PTGFRN, PTGR3, PTMS, PTPN6, PTTG1IP, QPCT, RAB11FIP1, RAB11FIP4, RAB12, RAB28, RAB3A, RAB4B, RAB5B, RAB8A, RABGEF1, RAC2, RACGAP1, RALB, RANBP10, RAP1GAP, RAPGEF3, RARB,
RASGRP1, RBBP8, RBFOX2, RBL1, RCAN3, RCN1, RCOR3, RECQL4, RELL1, RENBP, RETREG1, REV3L, RFK, RFTN1, RGMA, RHOA, RIPOR1, RNASEH2B, RNASEK, RNASET2, RNF13, RNF144B, RNF170, RNF19B, RNF213,
RNF7, RNPEP, ROGDI, RPL18A, RPL8, RRAS, RREB1, RRM2B, RRP7A, RSRC1, RTKN, RTN4, RTN4RL1, RUNDC3A, S100PBP, SAP30L, SARAF, SATB2, SAXO1, SBF1, SCARB1, SCN3A, SCOC, SCP2, SCPEP1,
SCRIB, SCUBE3, SDR39U1, SDR9C7, SEC14L1, SEMA3B, SEMA6C, SEPTIN8, SEPTIN9, SESN1, SFRP1, SFXN3, SGO2, SGPL1, SH3BP1, SH3GL2, SH3RF1, SH3TC1, SHISA5, SHISA8, SHOC1, SIAH2, SIN3B, SIPA1L2, SIRPA,
SKAP2, SLC10A7, SLC12A7, SLC13A2, SLC15A1, SLC16A9, SLC17A9, SLC1A5, SLC25A1, SLC25A17, SLC25A20, SLC25A30, SLC25A39, SLC28A1, SLC30A10, SLC31A1, SLC37A2, SLC38A10, SLC38A7, SLC39A11, SLC39A4, SLC41A1, SLC41A3, SLC43A3, SLC44A2,
SLC44A4, SLC45A3, SLC45A4, SLC48A1, SLC4A8, SLC51A, SLC66A3, SLC6A8, SLC7A8, SLC8B1, SLC9A1, SMAD1, SMAD3, SMAGP, SMARCA5, SMC5, SMIM14, SMTNL2, SNAP91, SNCG, SNX2, SNX20, SNX3, SNX6, SORL1,
SPARC, SPATA6, SPG21, SPIC, SPICE1, SPP1, SPRYD3, SQLE, SRARP, SRC, SREBF2, SRGAP1, SRGN, SRI, SSH1, ST3GAL2, ST3GAL4, STARD4, STAT2, STAT5A, STK38, STRADA, STXBP2, SUGP2, SUMF2,
SUN1, SUSD1, SUSD2, SUZ12, SYAP1, SYNC, SYNGR1, SYNGR2, TADA3, TALDO1, TAMALIN, TBC1D12, TBC1D31, TBC1D8, TBC1D9B, TBX3, TCF25, TCTN1, TDRP, TEAD4, TECPR1, TECR, TEF, TENM3, TERF2,
TEX2, TFCP2, TFCP2L1, TGM2, TIGAR, TIMP1, TLE5, TLNRD1, TM7SF2, TM7SF3, TMBIM6, TMC7, TMED2, TMED4, TMEM106A, TMEM117, TMEM123, TMEM134, TMEM135, TMEM181, TMEM184B, TMEM192, TMEM218, TMEM229B, TMEM231,
TMEM243, TMEM41B, TMEM43, TMEM51, TMEM59, TMEM65, TMEM8B, TMEM9, TMX2, TNFRSF13B, TNFRSF1A, TNFRSF21, TNIP1, TNRC18, TNS1, TOB1, TOB2, TOM1L2, TONSL, TPD52, TPRN, TRADD, TRAF3IP2, TRAPPC9, TRIM16,
TRIM26, TRIM8, TRIML1, TRIML2, TRIOBP, TRNAU1AP, TRPM1, TSC22D1, TSC22D4, TSHZ3, TSPAN14, TTC28, TTLL3, TTLL6, TTYH2, TUBB2A, TULP2, TUNAR, TUSC3, TWF1, TXNDC12, UBE2H, UBXN2A, UGGT1, ULK1,
UNC13D, USP3, USP46, UXS1, VAX2, VDAC3, VPS28, VPS37A, VPS4A, VPS54, VPS8, VRK2, WBP2, WDR62, WDR76, WDR83OS, WDR91, WDTC1, WFS1, WHAMM, WSCD2, WWC2, WWP2, WWTR1, XAF1,
XPR1, XRCC1, XYLB, YIF1A, YIF1B, YJU2B, ZBTB10, ZBTB38, ZBTB44, ZBTB7B, ZC3HAV1, ZC3HAV1L, ZDHHC18, ZDHHC2, ZDHHC7, ZEB1, ZFHX2, ZFPM1, ZFYVE26, ZMAT5, ZMIZ1, ZNF148, ZNF185, ZNF282, ZNF319,
ZNF385A, ZNF414, ZNF516, ZNF536, ZNF7, ZNF704, ZNF706, ZNF800, ZYG11A

Decreased expression (1216):
AADAT AASS ABCC8 ABCG2 ABL2 ACAD9 ACAP3 ACSL4 ACSL5 ACTA2 ACTC1 ACTG1 ACTN2 ACTN3 ACVR2B ADA ADAM23 ADAMTS1 ADARB2 ADCY1 ADGRL1 ADGRL2 ADGRV1 ADH5 ADK
AFF4 AGAP2 AGGF1 AIRE AJUBA AK6 AKAP13 AKAP19 AKR1B1 ALK ALMS1 AMDHD1 AMER1 AMIGO2 AMOT AMPD2 ANKRD34A ANKUB1 ANTXR1 AP1M2 AP1S3 AP5B1 API5 AQR ARAP3
ARHGAP11A ARHGAP19 ARHGAP22 ARHGAP29 ARHGAP35 ARHGAP45 ARHGEF25 ARHGEF28 ARID5B ARL4A ARL4C ARL6IP5 ARMCX4 ARMCX6 ARRB1 ASCC3 ASCL1 ASF1A ASPG ASPHD2 ASPNAT ASXL1 ASXL3 ATCAY ATIC
ATL2 ATM ATP1A3 ATP4A ATPSCKMT ATXN7L3 B3GAT1 B3GNT7 BAP1 BASP1 BCL11A BCL11B BCL2L11 BCL6B BEND3 BEND5 BHLHE23 BICD1 BICDL2 BIRC6 BLTP2 BMP8B BMS1 BNC2 BNIP3
BOK BRAF BSN BSPRY BST2 BTBD9 BZW2 C21orf91 C8orf58 CA2 CA3 CA4 CACNA1B CACNA1G CACNA1H CACNA2D1 CACNG7 CACYBP CADM3 CALCR CALM2 CAMKV CAPN3 CATIP CAV1
CBARP CBL CBLN4 CBX1 CBX3 CCDC116 CCDC137 CCDC191 CCDC194 CCDC40 CCDC50 CCDC85A CCDC85B CCDC85C CCDC9 CCM2L CCN4 CCND2 CCNE1 CCNO CCT5 CD276 CDC123 CDC20 CDC26
CDC73 CDCA4 CDCA7L CDH2 CDH3 CDH4 CDH7 CDH9 CDK17 CDK2AP1 CDK8 CDKL2 CDKN1C CDS2 CDV3 CDYL CEBPZ CECR2 CELF1 CELF4 CEMIP2 CEND1 CEP68 CEP76 CFAP74
CGN CGNL1 CGRRF1 CHD4 CHD8 CHMP3 CHRDL1 CHRNA9 CHST1 CISD2 CLDN1 CLDN2 CLDN6 CLIP3 CLNS1A CLSTN3 CLVS2 CMSS1 CNBP CNN1 CNN2 CNTFR COCH COL12A1 COL18A1
COL2A1 COL8A2 COLEC12 COPS2 CORO1A CORO1C CPED1 CPSF2 CPSF4L CPSF6 CRCT1 CREB3L1 CREBRF CRIPT CRMP1 CROCC2 CRYBG3 CSNK2A1 CTBP2 CTCFL CTHRC1 CTNNAL1 CTNNB1 CTXN3 CUL4B
CXCL12 CXXC4 CYB5A CYP1B1 CYRIA CYSLTR1 DAB1 DACT3 DAPK1 DBN1 DCUN1D4 DDR1 DDX1 DDX10 DDX18 DDX20 DDX21 DDX25 DDX39B DDX3X DENND11 DENND5B DFFA DFFB DGCR8
DGKI DHX15 DHX33 DHX8 DICER1 DIDO1 DLG4 DLK1 DNAH14 DNASE1 DNMT3A DNMT3B DNMT3L DOK2 DPF1 DPPA4 DPYSL3 DPYSL5 DSTN DTD1 DTNA DUS3L DUSP2 DUSP26 DUSP4
DUSP5 DUSP6 DUSP9 DUT DYNLT2 DYRK2 E2F8 EBNA1BP2 ECE1 EEF1A2 EFCAB7 EFNB2 EHMT1 EID1 EIF1AX EIF2A EIF2AK3 EIF2S1 EIF2S3 EIF3B EIF4A3 EIF4E EIF4G3 EIF5A EIF6
ELAC2 ELAVL3 ELK4 ELMO1 ELOVL4 EMILIN3 EML4 EN1 ENAH ENC1 ENO3 ENOX1 ENPP2 ENPP3 ENTPD6 EPB41 EPCAM EPHA1 EPHA8 EPOR EPS8 ERAP1 ERAS ERCC6L2 ERH
ESAM ESRP1 ETF1 ETFBKMT ETV5 EVC EVC2 EXOG EXOSC2 EXOSC3 EXOSC7 F2RL1 F8 FAM120B FAM131B FAM162A FAM169A FAM184B FAM185A FASTKD2 FAXC FBLIM1 FBN1 FBXL18 FBXL19
FBXL7 FBXO32 FCRL5 FDX2 FERMT1 FGF17 FGF19 FGF5 FGFBP1 FGFR2 FGR FIGLA FIGN FKBP10 FKBP1A FLNA FLNC FLYWCH1 FLYWCH2 FNDC4 FOSL1 FOXI3 FOXJ1 FOXK1 FOXN2
FOXN3 FOXP1 FOXR2 FRAS1 FREM1 FREM2 FRMD5 FSD1 FUBP1 FZD3 FZD7 G2E3 GABPB2 GABRA3 GABRA4 GABRA5 GABRB3 GALK1 GAP43 GART GATAD2B GATM GBX2 GDF1 GEMIN5
GEMIN6 GFOD1 GHRL GID8 GIGYF1 GIPR GJA1 GLDC GLI1 GLOD5 GLUL GMPS GNA14 GNAI3 GNAT2 GNAZ GNL3 GON7 GPC3 GPC5 GPN1 GPR153 GPX3 GRAMD2B GRB7
GREB1 GRHL2 GRK6 GRM6 GRP GSPT1 GSTCD GSTT1 GTF2A1L GTF2E1 GTF2H1 GTF2H3 GTPBP10 H3-3A HAS1 HBP1 HDX HEATR1 HERC1 HES2 HES3 HIRA HJV HK2 HMCES
HMGA1 HMGN1 HMGXB4 HNRNPA2B1 HNRNPH2 HNRNPLL HOOK1 HOPX HS2ST1 HS6ST2 HSPD1 HSPG2 HUWE1 ICOSLG ID1 ID2 IFFO2 IFIT2 IGF2BP1 IGFBP3 IGFBP4 IGFBPL1 IGLON5 IGSF10 IGSF9
IL17D IL17RD IL33 ILDR2 IMMT IMP4 IMPDH1 INA INAVA INF2 INO80 INS INSM1 INSYN2B INTS11 INTS2 INVS IPO13 IPO5 IPO8 IREB2 IRS4 ISG20L2 ISY1 ISYNA1
ITGA1 ITGA9 ITGB8 ITGBL1 ITPRIPL1 JADE1 JADE2 JAG1 JAG2 JAKMIP2 JARID2 JMJD1C JPH1 JPH4 KATNBL1 KCMF1 KCNA4 KCNAB2 KCNC3 KCNG3 KCNH8 KCNJ3 KCNK1 KIAA0408 KIAA1210
KIF1A KIF5C KLF12 KLHDC3 KLHL13 KLHL21 KLHL4 KLHL7 KLK8 KNDC1 KPNB1 KRR1 KRT19 L1CAM L1TD1 LAD1 LAMB1 LAMTOR2 LANCL2 LCA5L LDHA LEF1 LFNG LGR4 LIFR
LIN28A LIN28B LMBRD2 LNP1 LOX LPAR4 LPP LRFN4 LRP2 LRPPRC LRRC3 LRRN4 LSMEM2 LTBP4 LTN1 LUC7L LUC7L3 LYAR MACO1 MAD2L1 MAFK MAGEL2 MAL2 MANBA MAP1A
MAP4K3 MAP7D2 MAP7D3 MAPK11 MAPK8IP1 MAPRE2 MARVELD3 MAT2A MBD3 MBTD1 MCCC2 MCTP2 MCTS2 MDN1 MECR MED14 MED22 MEGF6 MEIOSIN MEMO1 MEST METAP2 METTL13 METTL16 METTL4
METTL8 MEX3A MEX3C MEX3D MFAP3 MFAP3L MFSD2A MIDN MIF MIMS1 MKRN1 MLXIP MMP25 MPP3 MPPED1 MRC1 MRC2 MROH6 MRPL24 MS4A14 MSH2 MSH6 MSI2 MTA3 MTCL3
MTDH MTHFD2L MTO1 MTREX MUC19 MXD4 MYCN MYEF2 MYH6 MYL9 MYO1D MYO5A MYRF NAA25 NALF2 NAPRT NAT10 NAV2 NBEA NCAN NCBP1 NCKAP1 NCOA7 NDOR1 NECTIN3
NEDD4 NEFH NEUROG3 NFASC NFAT5 NFX1 NHEJ1 NHS NIFK NIT2 NKAIN1 NKD2 NKRF NLE1 NLRC4 NMD3 NNAT NOC2L NOC3L NOL7 NOL9 NOM1 NOPCHAP1 NR0B1 NR2F6
NRAS NRSN2 NSD1 NSUN2 NT5DC2 NUCLEOLIN NUFIP2 NUP205 NUP37 NUP85 NVL ODC1 OLA1 OTUD4 OTUD6B OTX2 OVOL1 OXR1 P3H4 PAK3 PAPOLB PARP12 PARP14 PATJ PAX6
PAX8 PBDC1 PBRM1 PCBP4 PCDH1 PCDH18 PCED1A PCK1 PCLAF PCSK1N PDAP1 PDCD11 PDCD4 PDGFD PDK1 PDLIM7 PDZD4 PEG10 PER2 PFAS PFKL PGAM1 PGAP4 PGK1 PGM5
PGS1 PHACTR3 PHF6 PHLDA2 PHLDB1 PIEZO2 PIGF PIGM PIK3C3 PIM2 PIM3 PIP5KL1 PITPNC1 PJA1 PKDCC PKM PKP2 PLA2G10 PLA2G1B PLA2G7 PLAC8 PLCH1 PLCXD1 PLIN4 PLK5
PLPP2 PLS1 PLXDC2 PLXNA3 PLXNB1 PNMA2 PNMA8A PNP PODXL POGK POLR1A POLR1B POLR3B POLR3D POLR3F PORCN POU2F1 POU3F1 PPID PPIL1 PPIP5K2 PPM1G PPP1R14A PPP1R21 PPP1R8
PPP2R2D PPP3R1 PPP5C PRDM11 PRDM5 PRDX5 PRELID2 PRELID3A PREPL PRKCB PRKD3 PRKN PRLR PRMT1 PRMT3 PRODH PROM1 PROM2 PRPF8 PRPS2 PRR19 PRR3 PRR7 PRRG4 PRSS22
PRSS50 PRTG PSMA5 PSMB10 PSMB8 PSORS1C2 PTAR1 PTCD3 PTCH1 PTCH2 PTEN PTGS1 PTH1R PTK2B PTN PTPN1 PTPN12 PTPN13 PTPN14 PTPN3 PTPN4 PTPRF PUM2 PUS7 PXDN
PYCR2 QSER1 RAB31 RAB34 RAB39B RAB3GAP2 RABEP1 RAC3 RAMP3 RANBP3 RANGRF RAPGEF1 RAPGEF4 RAPGEF5 RASEF RASGRP2 RASSF3 RAVER2 RBBP7 RBBP8NL RBM15 RBM28 RBM45 RBPJ RC3H1
RCC1 RELN REST RGS16 RHOF RIDA RIF1 RIGI RIMKLB RIMS4 RIPPLY1 RIPPLY3 RLIM RMND5A RMP64 RNF144A RNF145 RNF39 RNF44 RNF6 RNMT RO60 ROR1 RPL5 RPS6KA6
RRAGA RRAGB RRAGD RRBP1 RRN3 RRP1 RRP1B RSL24D1 RSPH4A RSPO1 RTL1 RUNX1T1 RUVBL1 RXRG RYR1 SACK1H SAE1 SALL4 SART3 SBNO1 SCN9A SDAD1 SEC16A SEL1L3 SELENOP
SEMA3E SEMA5A SEMA6B SENP8 SEPHS1 SEPTIN11 SERBP1 SERINC5 SERPINI1 SERTAD4 SESTD1 SET SETD1A SETD1B SFMBT2 SFRP2 SFTPD SH3PXD2B SHANK2 SHANK3 SHC2 SHISA6 SHLD3 SHROOM4 SIMC1
SINHCAF SKIL SLC10A4 SLC12A2 SLC16A2 SLC16A3 SLC18A3 SLC1A3 SLC20A1 SLC23A2 SLC25A12 SLC25A23 SLC25A27 SLC26A5 SLC27A2 SLC29A1 SLC29A2 SLC29A4 SLC2A1 SLC35F4 SLC35F5 SLC38A3 SLC39A10 SLC39A14 SLC39A8
SLC40A1 SLC43A2 SLC5A5 SLC60A1 SLC6A11 SLC6A19 SLC6A5 SLC7A3 SLC7A7 SLITRK2 SLITRK4 SLTM SMARCA1 SMARCAD1 SMIM10L2A SMO SMOC1 SMPDL3B SMS SNAI3 SNAP47 SNAPC3 SNED1 SNPH SNRNP200
SNRPN SNTA1 SNX5 SOAT1 SOCS5 SON SORBS2 SOX11 SOX12 SOX4 SPAST SPATA13 SPINT2 SPMIP4 SPNS1 SPOP SPRED1 SPRED3 SPRY1 SPRY2 SPRY4 SPTA1 SPTBN2 SRBD1 SRF
SRL SRM SRRT SRSF10 SRSF3 SRSF6 SRSF7 ST6GAL2 ST6GALNAC6 STAG2 STARD7 STBD1 STK10 STK17B STK26 STON2 SUB1 SUCLG1 SULF1 SULT4A1 SUMO3 SUPT6H SURF2 SUV39H2 SVIL
SYNGAP1 SYNGR3 SYNPO2 SYNPO2L SYT1 SYT11 SYT13 SYT5 TAF1D TAL1 TAOK1 TARDBP TASOR2 TBC1D16 TC2N TCAF2 TCEA3 TCEAL7 TCF15 TCFL5 TDG TDRD5 TENT5D TET1 TEX10
TEX55 TFDP2 TFE3 TFPI TGM3 THADA THBS2 THBS3 THBS4 THEMIS THOC3 THOC5 THOC6 THUMPD2 TIMM21 TIMP4 TJP2 TLE4 TLK1 TLR7 TMEM100 TMEM132A TMEM145 TMEM229A TMEM238
TMEM267 TMEM54 TMEM63A TMEM74 TMEM88 TMOD2 TMSB4X TMX4 TNFSF11 TNPO3 TNRC6C TNS3 TOMM70 TOPORS TOR3A TPI1 TPM2 TPP2 TRAPPC13 TRH TRIL TRIM2 TRIM36 TRIM59 TRIM67
TRIM71 TRIO TRMT10A TRMT5 TRMT6 TRO TSACC TSPAN2 TSPAN4 TSPAN7 TSPOAP1 TTBK2 TTC21B TTC32 TTLL4 TTPAL TUB TUBB3 TWF2 TXLNG U2AF2 UBALD1 UBE2K UBE3A UBE3C
UBR5 UCHL5 UGT8 UNKL URB1 USF1 USP28 USP36 USP39 USP44 USP51 UTF1 UTP14A UTP20 UTP25 VAPB VASH2 VAT1L VCAN VGF VRTN VWA1 VWA2 VWC2 WASHC4
WDFY2 WDR12 WDR3 WDR36 WDR43 WDR74 WDR86 WIPI2 WNK3 WNT5A WNT8A WSB2 XKR6 XPO4 XPO7 YAP1 YDJC YKT6 YOD1 YRDC YTHDF1 YWHAQ ZBTB2 ZBTB33 ZBTB37
ZBTB8A ZC3H15 ZC3H8 ZCCHC3 ZCWPW1 ZDBF2 ZFP36L1 ZFP36L2 ZIC2 ZIC3 ZIC5 ZKSCAN7 ZMAT4 ZMYND19 ZNF146 ZNF202 ZNF22 ZNF221 ZNF239 ZNF24 ZNF280C ZNF281 ZNF287 ZNF326 ZNF35
ZNF354C ZNF365 ZNF423 ZNF445 ZNF462 ZNF473 ZNF512B ZNF532 ZNF566 ZNF608 ZNF652 ZNF664 ZNRD2 ZRANB1 ZSCAN18 ZYX

Set: GSE226316_3_v_2_tead2_mouse
2i escs rnaseq strain c57bl/6 culture method wildtype e14 cells vs 2i ko tead2 rnaseq strain c57bl/6 culture method knockout e14 cells (RummaGEO, )
Study: GSE226316
Link: https://rummageo.com/term-search?q=GSE226316
